AF-23-RM26_1uM
Homo sapiens, Harmonizome dataset NIBR DRUG-seq U2OS MoA Box Gene Expression Profiles

Dose=1uM, 2-[(1-Oxido-4-pyridyl)methyl]amino-N-[3-(trifluoromethyl)phenyl]benzamide, Angiogenesis Inhibitors;VEGFR Inhibitors targeting KDR (Novartis, 22057734)

Link: https://pubchem.ncbi.nlm.nih.gov/compound/22057734
Set type: drug perturbation
Association: gene-drug perturbation associations by differential expression of gene following drug perturbation
Measurement: gene expression by RNA-seq

Increased expression (7):
- BUD31 (BUD31 spliceosome associated protein)
- RPS28 (ribosomal protein S28)
- PPDPF (pancreatic progenitor cell differentiation and proliferation factor)
- C19orf33 (chromosome 19 open reading frame 33)
- SPON1 (spondin 1)
- GAPDH (glyceraldehyde-3-phosphate dehydrogenase)
- RPL18 (ribosomal protein L18)

Decreased expression (10):
- ZMPSTE24 (zinc metallopeptidase STE24)
- ZNF326 (zinc finger protein 326)
- ABHD10 (abhydrolase domain containing 10, depalmitoylase)
- SIAH2 (siah E3 ubiquitin protein ligase 2)
- SENP2 (SUMO specific peptidase 2)
- ADNP2 (ADNP homeobox 2)
- ZNF778 (zinc finger protein 778)
- GNA13 (G protein subunit alpha 13)
- OTUD3 (OTU deubiquitinase 3)
- LGALSL (galectin like)
